Gene set: CRCGN016_MCF10A.TP53.M_24H:E17
Species: Homo sapiens
Database: Harmonizome dataset Carcinogenome Chemical Perturbation Carcinogenicity Signatures
Description: vinyl acetate 34.67 um perturbation at 24 h in MCF10A.TP53.M (Carcinogenome)
Set type: small molecule perturbation
Association: gene-small molecule perturbation associations by differential expression of gene following small molecule perturbation
Measurement: gene expression by L1000 assay

Increased expression (657):
LGMN, ST3GAL5, SSBP2, TSEN2, PPARG, TBXA2R, SLC27A3, INSL3, NR1H2, SLC5A6, MTUS2, RELN, SYK, RYR2, TIMM22, C5, PIK3C3, CLDN11, TERT, HTR1E, SPDEF, ZBTB44, UPK2, FHL5, FAIM,
GUCY1A2, KCNAB1, IKBKE, EPB41L5, DLX6, MAGIX, BMP4, GSTM5, GPER1, GABRA6, VSIG10, CDX4, CRYGD, DRP2, PPP1R13B, DDX10, UBQLN2, CHST7, GNG13, LYN, SLC5A7, NRXN3, TUBA8, OR5I1, STARD3,
SP4, FSD1, PGAP4, CCN5, ZNF507, OR52A1, RRH, SLC6A12, TBL1Y, GRIN2C, RAG1, KCNA10, S100A5, DOCK5, IFNA7, TAS2R16, INHA, NIPSNAP3B, PCDHB1, AKAP5, FAM204A, NOL10, DNAH2, CD163L1, DHRS2,
KCNC1, MED31, NFKBIE, ATG10, SLC7A10, IFNA10, TAAR2, ZNF549, CYP19A1, VAV3, KLK14, GCM1, ZNF221, SULT4A1, FOXH1, ODAD2, TENM1, LCT, OR10H3, GABRA3, FGF20, FPGT-TNNI3K, MTMR10, CA7, CCNA1,
FNDC8, MAP7D3, ZIC4, SHOX, CRHR2, GNG3, ASCL3, ENTREP2, PFKFB4, IHH, PRAMEF12, NAA11, RASGRF1, HID1, ZNF721, NMBR, ZFR2, RAG2, RBPJL, OMP, TRPC7, SNCG, CPED1, QPCTL, EFR3B,
CTAGE1, TRIM49B, CDKL1, IFNA16, CSH2, ANKRD44, PCDHA2, SMIM41, SCN4A, B3GALT5, HYOU1, NDUFAF5, DCAF4, PRDM9, GLRA2, CHRM5, CTIF, COLEC10, TCL1B, SYN3, TCEANC2, TTBK2, GNAT2, CBX2, ADAMTS6,
CCDC82, ADAM21, ANKRD34C, SCGB1A1, ADPRH, LHCGR, THRB, H2BC3, CYP4B1, FAM174B, TCP10L, FGF8, TBX6, ADAMTS8, TEX13A, KRT33B, SLC6A5, UNC5C, CYP2F1, OR1E2, GNAO1, FRAS1, ONECUT2, TMLHE, SCNN1B,
PGR, GATA3, ZNF343, RERGL, FAM131B, VPS50, ANKS1B, SLC12A5, UNC13A, ASXL3, CHP2, CACNB4, SPATA31A3, IQSEC3, KCNA5, CBLN1, RAPGEF1, RSPH14, NSUN7, MIMS2, CNTNAP3B, GUCY2F, GABRA1, AIPL1, NSD3,
PRRG3, SIGLEC5, TRMT9B, ITGAX, PKD2L2, CAMK1G, SIRPB1, GPR52, TSR2, MTMR14, HTR1D, B3GALT1, PSG2, GPR75, SYN1, TEC, ERN2, WDR7, NOX3, HRH4, OR2W1, RAPGEFL1, NPY4R2, CER1, ABCA6,
OPN1SW, TAS2R8, CT55, PHF13, CSDC2, SYNGR3, ZNF157, KCNQ4, FAM246A, ELAC1, FAM76A, STS, EDN2, NYX, TSBP1, RGS7, ZNF235, GPR50, ACAA1, CEND1, TRIM49D2, TAS2R3, ADGRE3, ZNF385D, EFCAB6,
DDX4, FOXL2, GSTT4, GRM1, TEX28, ARHGAP44, PHAF1, FAM120C, FAM184A, OR2B2, TAS2R4, WRNIP1, TMEM212, PARP11, GPR85, ZNF639, GPRASP1, KIF25, SHH, KMT2D, NEUROD2, FZD1, GML, CSHL1, SEMA7A,
ZFYVE9, PRAMEF13, KCNJ9, TAAR5, RASL11B, CA5B, SLC9A3, HTR3B, GPR6, CCDC177, ZNF586, LCOR, ECM2, TESC, GATA4, CHRNA10, RGSL1, MTSS2, KRT83, OCM2, PSG7, NABP1, CNKSR2, HTATSF1, FRRS1L,
IL16, LPCAT3, IRGC, HOXC5, SEMA6D, MRPS18C, ATP6V1G2, SPRYD7, KCNJ14, PRDM5, HERC6, TRHR, HMHB1, VPS11, KRT38, SOX2, SLC25A14, RXFP3, ZNF548, SLC6A11, CHRNA2, H2AJ, FGF4, RIT2, DKK4,
SNAP25, PREX2, FAM13C, EYA3, OR7A17, SYT13, ADAMTS20, TLR6, TNP2, CETN1, ZKSCAN8, LILRA1, FSHR, OR2B6, ISL1, CA4, UPK1A, RASSF8, OR1A2, FLT3LG, PRSS16, POM121L2, INO80D, IL22, PAX4,
PRR15L, TAS2R9, SRC, CST8, SLC1A6, PRICKLE3, DNMT3A, APOE, TMC7, VRTN, ONECUT1, OR1A1, THAP9, MCF2, KCTD17, H3-4, OR7C1, GABRB2, GRM3, GJB4, CDADC1, KCNA1, ADAM20, IFT46, S1PR2,
RPGRIP1, PHYHIP, ADCY6, NEU3, KLHDC8A, PSG11, ZNF816, ATP2B3, PLEKHA2, LHX3, FSTL4, ENTREP1, RAB40A, ZP2, VN1R1, HTR6, UGT2A3, PRH1-TAS2R14, ENTPD3, MAPK10, LGALS12, HTR1A, CRYGA, SLIT3, P2RY4,
PDE12, SPTLC3, BRAF, ZNF225, GCNT4, OR10J1, ADAM11, MAGI2, PKIG, RSPH6A, BCL2L11, BTG4, CHRNB3, DLGAP1, CFAP74, CEP41, HTR5A, DYNC1I1, MTNR1B, HIGD1B, SLC29A3, GHRH, IFNA5, SCN10A, PDZD7,
SCN7A, HTR2C, CHRFAM7A, SLC17A1, RGS11, DNAH6, IFNA21, KRTAP2-3, CATSPERH, CPQ, GP6, IRAG2, TMEM151B, RFX4, LONRF3, DPF3, TMEM101, NRIP2, LOC100996750, RPS6KA6, CDKL2, EMSY, ZBTB33, ARHGAP26, UTF1,
SLC28A1, BTNL2, HPCAL4, ZNF550, CD101, PLA2G5, ABHD14A, NOTCH4, ZFP91, RFNG, TSNAXIP1, OR3A3, SCN2A, CEACAM4, CCDC57, DCAF13, SPO11, RPA4, KNL1, MAP1LC3C, ACRV1, TMEM143, SPATA1, SNAP91, SPACA1,
GFM1, RIMS1, FBXO24, NLGN4X, PCDHA3, GAD2, PTGDR2, CXCR1, KRT3, GPR45, DLGAP2, EMC10, NANOG, MAGEB3, GNRHR, LOC124903372, ARHGAP24, LINS1, ZNF613, PURG, TBC1D22B, IREB2, IKBKB, ZNF471, ETV3,
FN3K, STON1-GTF2A1L, GDAP2, GPR27, CASS4, CHRNE, ZNF835, PSG4, LOC128966601, ACSL5, OLFML1, MC5R, CYLC2, FAM135A, SOCS4, FRMPD4, PAFAH1B2, TAF4B, SSX3, GTPBP10, TLL2, PARM1, FLT4, PLA2R1, DOT1L,
HROB, TIMP2, OR10H2, SIX3, CDKL5, PSG3, NAXE, LY6G5C, SLC4A3, CABP2, FPR2, CDH9, DRD3, ZNF493, SPIN2A, HPGD, TRAIP, ECEL1, LGI1, OSGEP, GRIA3, H2AP, GPR63, SLC22A13, GJA8,
CD1B, VIPR2, GREB1, CPLX2, LRCH1, ASMT, LMX1B, ADCY10, POU3F4, ZSCAN12, GRK1, MYO15A, NDUFAF7, AP4E1, KCNQ3, INPP5J, GPR31, GREB1L, OR11A1, PPEF2, EDN3, PLA2G2E, BTN1A1, H1-1, NHLRC1,
GRIN2B, HTR3A, SLC13A4, EYA1, NPAS1, NEUROD4, SLC28A2, TREML2, LOC102723713, BMP15, C5AR2, PTTG2, SCAI, BICDL1, HCN4, TRAF3IP2, RAD51D, CDH20, NPHP1, KLHL1, NTN3, PCSK5, CCIN, IMPG2, BCL2,
ZNF391, STEEP1, OR10H1, TRPV1, CACNG2, SLC9A5, TRIM10, HPSE2, ZKSCAN3, ZNF253, TEX13B, HRH3, ZNF324B, DGKE, KCNC3, LYZL6, TRPC6, IFT54, LILRA4, TSPO2, PIGN, PTPN9, KRT37, KIF5A, ADCYAP1,
AFF2, PMFBP1, PHLPP2, RFX3, HIVEP3, GNL3L, GRM7, IKZF1, KCNB2, SSX5, LEP, ZNF236, KCNE1, RNF122, SLITRK2, H2BC15, MMP26, SLC22A14, SLC47A1, SPIDR, OPRL1, MS4A5, CD200R1, ADAM30, ZNF460,
DCSTAMP, AMHR2, HS3ST3B1, NAGLU, OPRM1, KCND1, GLP1R

Decreased expression (27):
- DERA (deoxyribose-phosphate aldolase)
- KIF20A (kinesin family member 20A)
- LAP3 (leucine aminopeptidase 3)
- DNTTIP2 (deoxynucleotidyltransferase terminal interacting protein 2)
- CD320 (CD320 molecule)
- CAB39 (calcium binding protein 39)
- PCCB (propionyl-CoA carboxylase subunit beta)
- PCNA (proliferating cell nuclear antigen)
- DDB2 (damage specific DNA binding protein 2)
- GRPEL1 (GrpE like 1, mitochondrial)
- KRT14 (keratin 14)
- CTSV (cathepsin V)
- DECR1 (2,4-dienoyl-CoA reductase 1)
- UBE3C (ubiquitin protein ligase E3C)
- KIAA0232 (KIAA0232)
- STXBP1 (syntaxin binding protein 1)
- CREB1 (cAMP responsive element binding protein 1)
- MTERF3 (mitochondrial transcription termination factor 3)
- RCOR1 (REST corepressor 1)
- UFM1 (ubiquitin fold modifier 1)
- DLGAP3 (DLG associated protein 3)
- ZBED2 (zinc finger BED-type containing 2)
- DSG2 (desmoglein 2)
- CSTF3 (cleavage stimulation factor subunit 3)
- YME1L1 (YME1 like 1 ATPase)
- EIF2B2 (eukaryotic translation initiation factor 2B subunit beta)
- CNDP2 (carnosine dipeptidase 2)
